Organism: Homo sapiens
Source: Enrichr library RummaGEO DrugPerturbations 2025
Set type: genes differentially expressed after treatment with a drug or compound
Resource: https://rummageo.com/

Up-regulated or higher (1188):
ABCC5, ACAA2, ACER3, ACKR4, ACTC1, ACYP2, ADAMTS6, ADAT1, ADO, AFAP1, AFTPH, AGK, AHCTF1, AHI1, AK9, AKAP7, AKAP9, ALDH1L2, ALDH5A1, ALDH6A1, ALG11, ALG13, ALG2, ALG6, AMOTL1,
AMOTL2, ANAPC5, ANGEL2, ANKFY1, ANKRD10, ANKRD12, ANKRD13C, ANKRD18B, ANKRD26, ANKRD36C, AP1AR, AP3M1, APLP2, APPL1, APPL2, AQR, ARAP2, ARB2A, ARCN1, ARFIP1, ARGLU1, ARHGAP21, ARID2, ARID4B, ARL15,
ARL17B, ARL2BP, ARL6, ARL6IP1, ARMC1, ARMCX5, ARMCX5-GPRASP2, ARTN, ARV1, ASH1L, ASNS, ASPM, ATAD2B, ATAD5, ATF4, ATF7IP, ATG2B, ATL3, ATM, ATOH8, ATP11A, ATP6V0A4, ATP9A, B4GALT1, BACE1,
BAZ2B, BBS7, BBS9, BCAP29, BCAS2, BCL10, BCL2, BCL2L11, BCLAF1, BDP1, BICD1, BICRAL, BIRC5, BLOC1S6, BLTP1, BLTP3A, BMAL2, BMPR1A, BORCS7, BPTF, BRCC3, BRD10, BRD7, BRD8, BRIP1,
BROX, BSND, BTBD10, BUB1B, BUB3, BUD31, C10orf88, C11orf58, C1orf185, C1orf52, C1QTNF3, C20orf204, C4orf33, C5, C5orf34, C6orf62, C9orf72, C9orf78, C9orf85, CADM1, CALCOCO2, CALM1, CALM2, CALU, CAPRIN2,
CARD16, CASD1, CASP2, CASP9, CCAR1, CCDC112, CCDC117, CCDC138, CCDC14, CCDC18, CCDC186, CCDC198, CCDC50, CCDC59, CCDC66, CCDC77, CCDC82, CCDC88A, CCDC93, CCNY, CCP110, CCPG1, CCZ1B, CD164, CD24,
CD2AP, CD59, CDC16, CDC27, CDC42BPA, CDC42BPB, CDC42SE2, CDC7, CDCA7, CDCA7L, CDK12, CDK13, CDK17, CDK6, CDKL1, CDKN2AIP, CDKN3, CDR2, CDV3, CEBPG, CEBPZOS, CENATAC, CENPC, CENPE, CENPF,
CENPI, CENPK, CENPU, CEP112, CEP120, CEP126, CEP128, CEP135, CEP20, CEP350, CEP43, CEP78, CEP83, CEP85, CEP95, CEPT1, CFAP298-TCP10L, CFAP97, CGGBP1, CHAMP1, CHMP4C, CHN1, CHRAC1, CHSY1, CIBAR1,
CILK1, CKAP2, CKAP2L, CKAP5, CLASP2, CLCC1, CLK4, CLN5, CLOCK, CLPTM1L, CLSPN, CNOT1, CNTRL, COA7, COBLL1, COG3, COG5, COG6, COL25A1, COLEC11, COMMD3-BMI1, COMMD6, COMMD7, COPG2, CPLANE1,
CRBN, CREBBP, CREBZF, CRLF3, CROT, CSGALNACT2, CSRP2, CSTF3, CTCF, CTDSPL2, CUL4A, CWC15, CWC27, CYP1B1, CYP20A1, CYP51A1, CZIB, DCAF16, DCAF17, DCAF6, DCBLD2, DCLRE1C, DCTN4, DCUN1D2, DDAH1,
DDI2, DDX17, DDX5, DDX59, DEGS1, DENND3, DENND4A, DENND6A, DEPDC7, DHFR2, DHRSX, DHX29, DIO2, DIS3L, DLC1, DLX3, DLX4, DMXL1, DNA2, DNAJB14, DNAJC16, DNAJC2, DNAJC21, DNAJC27, DNAJC5,
DNAJC6, DNAJC9, DOCK3, DOCK7, DPY19L4, DRD5, DROSHA, DUSP12, DUSP2, DUSP3, DYM, DYNC1LI1, DYNC1LI2, EAPP, EBAG9, EDNRA, EFCAB14, EFHC1, EIF2AK1, EIF2AK4, EIF2D, EIF3A, EIF3L, EIF4A2, ELAC1,
ELAPOR2, ELF2, ELF5, ELK4, ELOA, EML1, EML4, EML5, ENDOD1, ENTPD5, EPB41, EPB41L4A, EPC1, EPC2, EPM2AIP1, ERBIN, ERCC4, ERCC6, ERCC6L, ERCC6L2, ERP44, ERV3-1, ETAA1, ETV3, EWSR1,
EXOC6B, EXOC8, EXOG, EXOSC6, EXOSC9, EYA3, EYA4, EZH2, FAABTP, FAIM, FAM133B, FAM13B, FAM149B1, FAM161A, FAM169A, FAM217B, FAM229B, FAM76B, FAM91A1, FANCB, FAT1, FBXL2, FBXL3, FBXO3, FBXO30,
FBXO38, FBXO43, FBXO5, FBXW2, FECH, FEM1C, FERMT2, FGF7, FGFR2, FKBP14, FMR1, FNBP1, FNBP1L, FNBP4, FRA10AC1, FSAF1, FUBP1, FUT8, FYRD1, FZD6, FZR1, G2E3, G3BP2, GABARAPL2, GABPB2,
GABRA3, GALNT11, GAPVD1, GARS1, GAS2L3, GATA2, GATC, GCC2, GDAP1, GDE1, GDNF, GEMIN6, GEN1, GINS3, GIT2, GKAP1, GLMN, GLP2R, GLRX2, GLT8D1, GLT8D2, GNAQ, GOLGA1, GOLGA4, GOLIM4,
GOLM2, GOPC, GPAM, GPBP1L1, GPHN, GPSM2, GPX8, GREB1L, GRPEL2, GTF2H2, GTF2H2C_2, GTF2IRD2B, GUCY1A2, GUF1, GVQW3, GXYLT1, GXYLT2, HABP4, HACD2, HAPSTR1, HAUS3, HCFC2, HECTD1, HECTD2, HEG1,
HENMT1, HERPUD1, HERPUD2, HGSNAT, HIBADH, HIPK1, HJURP, HMGB3, HMGN2, HMMR, HNRNPDL, HNRNPH1, HNRNPU, HOXB9, HP1BP3, HSPA8, HSPB8, HTATSF1, ICE1, ICE2, ID1, ID2, ID3, IFT80, IGIP,
IKZF2, IL17RB, ING3, INIP, INPP4A, INTS2, IRAK1BP1, ISCA1, ITGB3BP, ITPR1, ITPRID2, ITSN1, JDP2, JMY, KANSL1L, KBTBD6, KCNN2, KCTD3, KDM6A, KIAA0232, KIAA0586, KIAA0825, KIAA1586, KIDINS220, KIF11,
KIF15, KIF18B, KIF1B, KIF20B, KIF22, KIF23, KIF3B, KIFBP, KLF3, KLF7, KLHL15, KLHL20, KLHL42, KLHL9, KMT2C, KMT5A, KPNA4, KRABD5, KRIT1, LAMA4, LANCL2, LANCL3, LATS1, LCOR, LDHD,
LDLRAD4, LEF1, LIG4, LIMA1, LINS1, LMO4, LNX2, LOC102724652, LONP2, LPP, LRCH3, LRIF1, LRIG2, LRP12, LRP6, LRRC15, LRRCC1, LSM14A, LSM5, LSP1, LTBP1, LUC7L, LUC7L3, LYPD6, LYRM7,
LYSMD3, LZTFL1, MALT1, MAP1B, MAP3K2, MAP3K4, MAP3K7, MAP4K5, MAP6, MAP7D3, MAPK1, MAPK1IP1L, MARF1, MARK1, MASP2, MAT2A, MBD4, MBIP, MBNL1, MBNL3, MBTPS1, MDFIC, MEAF6, MED13, MED13L,
MED17, MED20, MED23, MED28, MED29, MEGF9, MESD, METTL2B, METTL9, MFN1, MFSD1, MIA3, MIEN1, MIER3, MIMS2, MIS12, MITF, MKI67, MKRN2, MLLT10, MMS22L, MOB4, MOCS2, MON2, MORC4,
MPHOSPH10, MPHOSPH8, MRAS, MRPL32, MRPL50, MRPS10, MRTFB, MSH3, MSRB3, MTARC1, MTCL2, MTERF1, MTERF2, MTHFD2, MTMR12, MTNAP1, MTURN, MVB12B, MYBL1, MYLK3, MYNN, MYO1D, MYO9A, MYT1, N4BP2L2,
NAE1, NALF1, NAP1L1, NASP, NBPF1, NBPF11, NCAPG, NCOA4, NCOA5, NCOR1, NDC80, NEIL3, NEK1, NEK10, NEK7, NEO1, NETO2, NFAT5, NFATC2, NFYA, NFYB, NGRN, NHLRC1, NHLRC3, NIBAN1,
NKAP, NKTR, NME6, NMT2, NOL8, NONO, NOP58, NPAT, NPIPB3, NR2C1, NR3C1, NR4A3, NRXN3, NT5C2, NT5DC1, NUDT4, NUP54, NUSAP1, NXF1, OAT, OBI1, OCA2, ODR4, OGA, OGT,
ORC3, ORC5, ORMDL1, OTUD3, OTUD6B, PABPC1, PAK1IP1, PALS1, PAN3, PAPOLG, PARD3B, PARN, PARPBP, PARVA, PAXBP1, PAXIP1, PBRM1, PCF11, PCID2, PCMTD2, PCNA, PDCD4, PDCD6IP, PDE3B, PDE4DIP,
PDE7A, PDE8A, PDZD8, PGBD2, PGBD4, PHACTR2, PHACTR4, PHC3, PHF10, PHF14, PHF20L1, PHLDB1, PHLPP2, PHTF2, PIAS1, PIGC, PIGW, PIP4K2B, PKMYT1, PKNOX1, PLAGL1, PLCE1, PLEKHA1, PLEKHA2, PLEKHA7,
PLIN1, PLK4, PM20D2, PMEPA1, PNISR, PNN, PNRC2, POC5, PODXL, POGLUT3, POGZ, POLR3B, POTEF, PPHLN1, PPID, PPIG, PPIL4, PPM1B, PPP1R12A, PPP1R12B, PPP1R3C, PPP2CA, PPP2R2B, PPP2R5A, PPP2R5C,
PPP3CA, PPP6R3, PPWD1, PRDM2, PRKD2, PROC, PRP4K, PRPF3, PRPF38A, PRPF38B, PRPF39, PRR14L, PRRC2C, PRRG4, PRTFDC1, PRTG, PSAT1, PSIP1, PSMA1, PSMC3IP, PSMD12, PSMD5, PTEN, PTGR3, PTPDC1,
PTPN13, PTPN2, PTPN4, PTPRA, PTPRJ, PUM1, PUM2, PUS7, PWWP2A, PYROXD1, PZP, QRICH1, R3HDM1, R3HDM2, RAB22A, RAB2A, RAB2B, RAB33B, RAB4A, RABGAP1, RABIF, RAD17, RALGAPA1, RANBP17, RANBP2,
RAP1B, RAPGEF2, RAPGEF6, RASA2, RAVER2, RBAK-RBAKDN, RBBP4, RBBP6, RBBP8, RBL1, RBM18, RBM22, RBM39, RBM41, RBM48, RBMX, RC3H2, RCAN3, RCOR3, RDX, REEP1, REEP5, RELCH, REST, RGMB,
RHOBTB3, RIC8B, RIMOC1, RIN2, RMDN1, RNF13, RNF130, RNF20, RNF41, RNPC3, RO60, ROCK1, ROCK2, RPAP3, RPL21, RPL26, RPL5, RPS27, RPS6, RPS8, RSPRY1, RSRC2, RSRP1, RTL10, RUFY2,
S100A11, SAAL1, SAMHD1, SAP30L, SARM1, SARNP, SASS6, SAXO6, SBDS, SC5D, SCLT1, SCML2, SDAD1, SDC2, SEC22C, SEC31A, SEH1L, SENP6, SEPSECS, SEPTIN14, SERPINA2, SESN3, SETD2, SETD5, SETD7,
SFPQ, SFR1, SFT2D2, SGO1, SGPL1, SH2D4A, SH3GL2, SH3GLB1, SHOC2, SHPRH, SHTN1, SIAH2, SIPA1L1, SKIC3, SKIL, SKP1, SLAIN2, SLC10A7, SLC23A1, SLC25A20, SLC25A21, SLC25A32, SLC25A4, SLC25A40, SLC30A1,
SLC30A9, SLC35A5, SLC35D1, SLC39A9, SLC44A1, SLC6A19, SLC7A11, SLC7A6, SLF1, SLF2, SLTM, SMAD7, SMAD9, SMC3, SMC4, SMC6, SMCHD1, SMIM10L1, SMNDC1, SNAI2, SNAP25, SNAPC1, SNRK, SNRNP48, SNTB2,
SNX19, SNX2, SNX5, SOS1, SOS2, SP3, SPAG1, SPATS2L, SPECC1L, SPG11, SPIN4, SPINK13, SPINK5, SREK1, SRGAP2, SRGAP2C, SRRM1, SRRM4, SRSF1, SRSF10, SRSF2, SRSF3, SRSF5, SRSF6, SRSF7,
SS18, SSB, SSU72, ST3GAL6, ST6GALNAC2, STAMBP, STEAP2, STIL, STIM2, STK24, STK38, STK4, STMN1, STON2, STX7, SUPT20H, SYCP2, SYDE2, SYT4, TAF1, TAF1D, TAF2, TAF5L, TAF7, TAF8,
TAF9, TARBP1, TARS1, TASOR, TASOR2, TBC1D12, TBC1D5, TBC1D9, TBCEL, TCAF1, TCEAL1, TCF12, TCF7L2, TCIM, TCP11L1, TEAD1, TELO2, TENT5B, TES, TET2, TEX261, TFAP2C, TFCP2, TGOLN2, THAP12,
THAP5, THAP6, THEM4, THOC1, TIA1, TIPARP, TJP1, TLK1, TLK2, TLR3, TMEM117, TMEM131, TMEM138, TMEM168, TMEM170A, TMEM209, TMEM237, TMEM243, TMEM248, TMEM268, TMEM63C, TMEM9B, TMOD2, TMX4, TNFAIP1,
TNFAIP8, TNKS, TNRC6A, TOM1L1, TOMM70, TOP2A, TOPBP1, TOPORS, TOR1A, TOR1AIP1, TP53BP2, TPM1, TPM4, TPR, TPX2, TRA2B, TRABD2A, TRAF6, TRIM36, TRIM44, TRIM5, TRIM66, TRIML2, TRIP11, TRMT10B,
TRMT1L, TRMT9B, TRPC1, TSEN15, TSLIG2, TSNAX, TSPAN3, TSPAN7, TTC1, TTC14, TTC19, TTC8, TTL, TTLL3, TTLL7, TUBA1A, TUBE1, TUBGCP5, TUFT1, TUG1, TULP4, TXNL4B, TYW5, UBE2A, UBE2J1,
UBE2N, UBN2, UBP1, UBQLN2, UBR7, UBTD2, UBXN2B, UPF2, UPF3B, USF3, USP48, USPL1, UTP15, UXT, VAMP3, VANGL1, VEPH1, VEZT, VPS41, VPS54, VRK1, VTA1, VWA8, VWDE, WASHC4,
WBP4, WDFY1, WDR11, WDR36, WDR44, WDR5B, WEE1, WNK1, WNK4, WRN, XPA, XPOT, YAE1, YTHDC1, YWHAH, YWHAZ, ZBED3, ZBED5, ZBTB11, ZBTB14, ZBTB34, ZBTB35, ZBTB39, ZBTB40, ZBTB44,
ZBTB5, ZBTB8A, ZC3H11A, ZC3H14, ZC3H6, ZC3H8, ZCCHC10, ZCRB1, ZDHHC6, ZFAND4, ZFC3H1, ZFP30, ZFP62, ZFP69B, ZFP90, ZFX, ZFYVE9, ZIM3, ZKSCAN2, ZKSCAN5, ZKSCAN8, ZMYM1, ZMYND11, ZNF10, ZNF107,
ZNF112, ZNF12, ZNF157, ZNF17, ZNF181, ZNF184, ZNF195, ZNF207, ZNF212, ZNF234, ZNF251, ZNF266, ZNF280C, ZNF280D, ZNF302, ZNF320, ZNF322, ZNF365, ZNF37A, ZNF397, ZNF398, ZNF41, ZNF420, ZNF426, ZNF480,
ZNF532, ZNF559, ZNF572, ZNF585B, ZNF594, ZNF595, ZNF605, ZNF621, ZNF638, ZNF641, ZNF644, ZNF655, ZNF664, ZNF674, ZNF675, ZNF680, ZNF704, ZNF708, ZNF721, ZNF728, ZNF736, ZNF738, ZNF75A, ZNF761, ZNF776,
ZNF791, ZNF816, ZNF83, ZNF845, ZNF91, ZRANB2, ZSCAN12, ZSCAN29, ZSCAN32, ZSCAN9, ZXDB, ZYG11B, ZZZ3

Down-regulated or lower (76):
- IGFBP7 (insulin like growth factor binding protein 7)
- ESAM (endothelial cell adhesion molecule)
- BMP6 (bone morphogenetic protein 6)
- RAB3IL1 (RAB3A interacting protein like 1)
- CD82 (CD82 molecule)
- TPI1 (triosephosphate isomerase 1)
- ATP1B1 (ATPase Na+/K+ transporting subunit beta 1)
- PROM2 (prominin 2)
- IGFBP3 (insulin like growth factor binding protein 3)
- VDAC1 (voltage dependent anion channel 1)
- PTGS1 (prostaglandin-endoperoxide synthase 1)
- MSN (moesin)
- CEBPD (CCAAT enhancer binding protein delta)
- SH3BP5 (SH3 domain binding protein 5)
- FBN2 (fibrillin 2)
- HRNR (hornerin)
- EPAS1 (endothelial PAS domain protein 1)
- TIMP2 (TIMP metallopeptidase inhibitor 2)
- B4GALNT4 (beta-1,4-N-acetyl-galactosaminyltransferase 4)
- THBS3 (thrombospondin 3)
- CDPF1 (cysteine rich DPF motif domain containing 1)
- ELF3 (E74 like ETS transcription factor 3)
- CAPZB (capping actin protein of muscle Z-line subunit beta)
- CALR (calreticulin)
- FSTL4 (follistatin like 4)
- BMP2 (bone morphogenetic protein 2)
- FOLR2 (folate receptor beta)
- C1S (complement C1s)
- PFDN6 (prefoldin subunit 6)
- NDRG1 (N-myc downstream regulated 1)
- LDHB (lactate dehydrogenase B)
- CTSL (cathepsin L)
- COX5A (cytochrome c oxidase subunit 5A)
- ELAPOR1 (endosome-lysosome associated apoptosis and autophagy regulator 1)
- GLMN (glomulin)
- SMOC1 (SPARC related modular calcium binding 1)
- CTSD (cathepsin D)
- WFDC1 (WAP four-disulfide core domain 1)
- CFB (complement factor B)
- GHDC (GH3 domain containing)
- UCP2 (uncoupling protein 2)
- ZNF395 (zinc finger protein 395)
- PCDHGA5 (protocadherin gamma subfamily A, 5)
- HINT1 (histidine triad nucleotide binding protein 1)
- NME2 (NME/NM23 nucleoside diphosphate kinase 2)
- FTH1 (ferritin heavy chain 1)
- CDK18 (cyclin dependent kinase 18)
- MICALL2 (MICAL like 2)
- STRA6 (signaling receptor and transporter of retinol STRA6)
- SERPINE1 (serpin family E member 1)
- GRINA (glutamate ionotropic receptor NMDA type subunit associated protein 1)
- PSMD13 (proteasome 26S subunit, non-ATPase 13)
- CNOT12 (CCR4-NOT transcription complex subunit 12)
- HOOK2 (hook microtubule tethering protein 2)
- MYO18A (myosin XVIIIA)
- VAT1 (vesicle amine transport 1)
- CDA (cytidine deaminase)
- GAMT (guanidinoacetate N-methyltransferase)
- POMGNT1 (protein O-linked mannose N-acetylglucosaminyltransferase 1 (beta 1,2-))
- MYO1E (myosin IE)
- COL15A1 (collagen type XV alpha 1 chain)
- WARS1 (tryptophanyl-tRNA synthetase 1)
- SHMT2 (serine hydroxymethyltransferase 2)
- HTATIP2 (HIV-1 Tat interactive protein 2)
- AKR1C3 (aldo-keto reductase family 1 member C3)
- DUSP16 (dual specificity phosphatase 16)
- EFTUD2 (elongation factor Tu GTP binding domain containing 2)
- ITGA5 (integrin subunit alpha 5)
- COTL1 (coactosin like F-actin binding protein 1)
- CRTC3 (CREB regulated transcription coactivator 3)
- STEAP3 (STEAP3 metalloreductase)
- EHBP1L1 (EH domain binding protein 1 like 1)
- RNASEK (ribonuclease K)
- SLC6A6 (solute carrier family 6 member 6)
- PDE2A (phosphodiesterase 2A)
- C3 (complement C3)

Gene set: GSE183113 2 V 3 SORAFENIB HUMAN
Study: GSE183113
